Organism: Homo sapiens
Source: CM4AI KOLF21J CRISPRi Gene Perturbation Atlas, Harmonizome

Up-regulated genes (224):
A3GALT2, ABCA8, ABCC8, ABCG5, ACTR3C, ACYP2, ADAM11, ADAMTSL5, ADGB, ADGRF5, AGL, AHSG, AKR1B1, AMN, ANKRD55, ANXA13, ANXA8, APOA2, ASB11, ASMT, ASPDH, ATOH1, ATOH7, B3GNT2, BANF2,
BHLHA9, BICD1, BIN2, BTN3A2, BTNL8, C1orf210, C1QTNF12, C3orf22, C8orf89, CACNA1I, CACNG3, CAPN14, CAV3, CBY2, CCDC149, CD2BP2, CFAP97D2, CFAP99, CHRM4, CLCA2, CLDN2, CLEC1A, CLEC4D, COG1, COL9A3,
COX17, CRIP1, CROCC2, CRYBB2, CSAG1, CSTA, CYP2D6, CYS1, DDC, DDX11, DEFB135, DNASE2B, DSEL, DUOXA1, E2F6, EEFSEC, EEIG1, ELOA2, EMP1, ENO4, EPHB1, ERLN, ESPN, FAM228A, FBXO40,
FCRL1, FER1L5, FETUB, FGF7, FOLR1, FOXE3, FOXI3, GBP4, GFRAL, GJB3, GNA15, GPKOW, GPRASP2, GRIN2B, GYPA, H3C13, HGS, HLF, HMGB4, HOXC11, HPR, IER5, IFNK, IGIP, IL1R1,
IL33, IL5RA, IQCF1, IRX4, ISLR2, ITIH6, KCNE1, KIF4B, KLF2, KLK12, KMO, KRT16, KRTAP8-1, LHFPL7, LIMS4, LOC124901449, LOC124903233, LRRC55, LRRN4, LRRN4CL, MAG, MAGOHB, MB21D2, MICALL1, MT1A,
NAALAD2, NBEA, NBPF8, NEUROD1, NLRP3, NOP53, NOTCH4, NR2F1, OR14A2, OR1R1, OR4M2, OR51I2, OR52E8, OR56B2, OR6F1, P2RY6, PASD1, PCDHB11, PCDHB16, PDGFA, PIEZO2, PIN1, PIP5K1B, PIWIL3, PKD1L1,
PLEKHA2, PNMA5, POLR3F, POU4F3, PPP1R21, PPP2R3C, PRB2, PRMT8, PRSS21, PRSS33, PSCA, PTH2R, PTPRC, PXDC1, RAB44, RAP1GAP2, RBBP8NL, RCOR1, RERGL, RETREG1, RHCG, RHEX, RNASE7, ROPN1B, RTL1,
S100G, SACK1C, SAMD5, SDR9C7, SELL, SEPTIN1, SF3A2, SHISA3, SIX2, SLC13A2, SLC17A1, SLC27A2, SLC35F4, SLC6A3, SLFN14, SPAG11B, SPATA31C2, SPDYE11, SPDYE16, SPEGNB, SPESP1, SQOR, SULT1B1, TCERG1L, TCF21,
TENM2, TMEM145, TMIGD1, TMSB10, TOR2A, TREML1, TRIM15, TRPM5, TRPM8, TTLL8, TTR, TUBB8, TYRO3, UGT2A1, USP26, VCX, VTCN1, WDR90, ZDHHC13, ZFP91, ZNF324B, ZNF345, ZNF467, ZNF837

Silenced gene: TLNRD1
